Organism: Homo sapiens
Source: Harmonizome dataset GEO Signatures of Differentially Expressed Genes for Viral Infections
Set type: virus perturbation
Association: gene-virus associations by differential expression of gene following viral infection
Measurement: gene expression by microarray

Increased expression (300):
PHKG1 KLKB1 SLC25A52 AKAP6 MAPK10 PSMA8 SLC2A4 MRGPRX3 ERVW-1 KY OLFML3 CRTAM MAGEA5P ITPKC DRD5 HCG27 CBY3 TRIM54 STIM1 TIPARP IGHV5-78 FOXA2 PGS1 ACSL6 IL40
CLIC6 PDPN KRT26 MAFK ADAM18 CXCR1 SHB SLC1A6 HOXC10 CYP4A11 PLD1 EXOSC8 LAMB3 LLPH HOXD1 TOGARAM2 SFRP5 FAM90A1 GPR3 CASP10 LOC100505784 RAPGEF2 CTXN3 NRG2 ATP4B
NOP53 C18orf15 H2BC21 HBD IGHM KBTBD12 POM121L4P SNX20 FSIP1 INF2 BRSK1 ZDHHC15 NELL1 CERNA1 STK39 CACNG2 LOC100507419 PNKD MFAP3L IRF1 MLIP MCF2L-AS1 LINC01599 ADH1A FSCN2
NEFL ADAM6 RFNG ESYT3 CARMN SLC26A4-AS1 SYTL3 TSPAN18 PPCS ZNF738 PFKFB3 CTHRC1 RAB43 LOC100287728 MUC1 NAA38 DACT3 TNFSF15 HCK FOLH1B C8A CEP15 SLC25A42 GDA VSIG1
ZNF367 PSME3IP1 IGSF10 CYSLTR1 MBNL2 ITPKB SSTR5-AS1 ST6GALNAC5 EPB41L1 CD2 KCTD4 IMPG2 TMEM31 GJB6 TRHR GZMB KIAA1755 TMEM100 MAF THAP1 LOC100507387 CA4 CLCF1 GATA4 LINC01558
DNLZ GPR45 GARNL3 MS4A3 DUSP16 CNBP CHST1 DEPTOR ADORA3 PDIA2 AGFG2 NCAM1 TULP2 NPSR1 TTC9B L3MBTL4 MVK LRRC31 FLJ25715 LOC647323 NELL2 ARID5B MAP1A PLK3 CDHR3
STK33 DNAH8 ERBB4 CADPS KLC4 CAMK1D CLRN1 ITIH3 ZNF581 IFFO2 SERPINA12 LY6H LOC727916 NTF4 DPP6 NOD2 FBLIM1 WIPI1 SLC26A9 EIF4H MIDEAS TRPT1 NLGN4Y ARHGAP9 FGD3
S1PR5 LINC02880 TFAP2E NLRC3 TRPC5OS SERTAD4 IL36R C1QTNF9 TECTB LOC643201 PIN1P1 PYHIN1 LPCAT1 LOC100132004 NDUFA6 SELL FAM107A CSRP2 TEX29 HS6ST1 LOC100131508 RARB CIMAP3 PHC2 TSSK4
CORO2A CNGA4 PI16 PRR16 SCAMPER CLEC4M WHRN VSTM2L DPYSL4 RGS3 OR6A2 SERPINB7 LINC00482 VWA3A CRACD HCG23 AK8 KRT12 ANKMY1 SLC26A4 GOLPH3L BAHCC1 PFKFB4 SPNS3 KLRD1
LOC100130691 PLCH1 REG4 PSG9 ACAP1 APBB1 KMO LRRC15 MYL1 TMTC2 CERT1 TGFB3 SPIN1 SAMD11 LOC100996579 SPACA5 SACK1A MGC4859 UPK2 SERPINC1 PRDM8 FOXO4 ZNRF3-AS1 POPDC2 PAK4
SZRD1 FGF11 KDM5D SRGAP2 LAMA1 PDZD2 PCSK6 CLEC3B CD34 PLA2G4C BNIP1 CD1A PRDM16 CD52 CTLA4 MYO1H GRM1 CPAMD8 TAS2R4 NOS1 SSR4P1 UBXN10 MEF2D ANK1 C1orf226
OTOGL ZNF678 DCHS1 LOC645166 DAGLA PODNL1 YIF1B KLK2 ZNF341 RTP4 RNF39 RAD50 CNTNAP1 LINC02899 FCGBP HIGD2A TLE6 SSBP1 CCR3 CHIT1 IGLON5 C3orf85 BACH1 PRORP SNX31

Decreased expression (300):
TMEM229A SCAI TPK1 DYRK2 LAMB1 ZNF444 CAPN2 TMED5 VTI1B WDSUB1 SLC15A1 TMCC3 LOC286149 RNF34 PLA2G7 CACNA1G UBR2 GIMAP1 SHC2 TMEM67 TRIM32 FRMD7 SETD4 SHC4 ATG16L2
SERPINB2 ATP1B4 INSYN2A FLJ40194 ZMYM2 C1orf53 METRNL KIAA0485 SLC40A1 CRIPTO ARSJ ZNF133 LRRC49 YARS2 CLCA4 SAMTOR DDX47 LONRF1 TPTE PIKFYVE H3-3B GYPB CES3 SNX21 TMEM26
ZNF232 MCEE NRSN1 DPY19L2 OR3A1 NUDT5 FBP2 PPM1A ADCY3 IL17RA LPAR3 KLHL15 DUSP23 DNAJC27 SNX4 INTS6 SNN TPD52L1 ZNF469 KMT5B CHD1 PLEKHG3 NUS1 AFG2B BRWD1
CCDC149 HCG4 RGS17 CCDC172 LEP PYGO1 DGCR8 ZNF845 ZNF419 TP53RK TMEM35B PPM1E TNRC6A APRT HOXB3 AKR7A2 NAIP STAG3L4 CENATAC ANKRD20A12P ASB7 IGDCC4 DDX51 TSEN54 DENND1B
AXIN2 SPRR4 ZNF781 TRAPPC2B USP49 ACOX1 TRO CRIP1 GLI2 PPP1R3C MAGOH2P TNP1 CFAP119 EXOG IFNG TMEM74 INPP4B BID SS18L2 RPS10 NPY1R ADAMTS16 SMC1B BMP7 UNKL
RAD51C FOXJ2 KRABD3 PARP8 LINC02693 RICTOR SLC16A2 PEX13 IL12B PRR4 SDC2 AUNIP CYYR1 TCHH SPDYE7P MTRR SLC39A4 AVIL TMEM64 MRPL50 NR2C2AP CALHM6 ENTPD5 GPD1L FBXO9
NUP58 ZNF271P MOK EPCAM NCK1 SRSF12 GRB10 PKHD1L1 ALDOB PIGH PRXL2C PCCA KCNV1 EEIG2 TCIRG1 TMEM185A PROS1 TMEM131L STK32B SREK1 PALB2 NPPB ALDH6A1 CLCA1 RWDD2A
TIMM8A MRS2 SERPINB12 SENP3 ZNF565 PDCD1LG2 DNAH5 TSPYL6 PWWP2B DPYSL5 MYBBP1A DOCK1 NIN CTNNBIP1 IL31 GLRA1 ZNF248 FHDC1 ZNF827 MARCHF1 EIF4A3 CTR9 FMN2 TRIM58 CEP350
PKNOX1 ZNF550 SLC2A14 NOPCHAP1 TSBP1 RABGEF1 SPDYE3 GXYLT2 RNF152 CSRNP2 RTL3 TTC9C LRRC8B BFSP2 FAM124B RPP38 NEIL1 KLRG1 COX15 F8A1 OGA PPP2R2D SAR1A LINC00479 PHF14
HOMEZ RADX GPAM FGF1 OSBPL9 UIMC1 SERPINA10 ZFYVE16 WNK1 ZBTB2 PUS7 CDC23 GCN1 ZNF354B ANO2 PEX39 CEP128 C18ORF21 LOC100507654 FSHB SLC19A1 DPF2 FLVCR1 LRRC3B MAP6D1
SIPA1L2 ENTPD7 TIGD2 FAM185A FARP2 UBE3A FAM106C FAM215B MECP2 MAN2C1 C21orf91 SLC13A4 TRIM23 ASNSD1 CSN1S1 CCDC142 RBM12 RABIF TMEM11 FBXO42 AGPAT5 CHRNA7 ISCA2 MRNIP CDC45
IL17RB SNX25 REV1 CCNY REEP1 BOLL CCDC77 WDFY3 FAM174B SLBP INTS7 HYCC2 NRBP2 IPO11 SYBU RS1 GRK7 MAT2A SNORC TMX4 LOC100506699 RP1 WDR20 ALX1 STAT6

Set: A-Vietnam-1203_CIP048_RG3-2004(H5N1)mutPB1-F2del_3Hour_None_GSE43203
Study: GSE43203
Link: http://www.ncbi.nlm.nih.gov/geo/query/acc.cgi?acc=GSE43203
